Set: Rewiring Cis-Regulatory Units Commitment GSE86821 1
Species: Homo sapiens
Database: Enrichr library RNAseq Automatic GEO Signatures Human
Study: GSE86821
Set type: genes differentially expressed between conditions of a GEO RNA-seq study

Up-regulated or higher (250):
ABCA1, ABR, ACTA2, ADA, ADCY6, ADGRL3, AFF3, AGPAT4, AHDC1, AMOT, ANTXR2, APLP1, APOA1, APOA4, ARHGEF17, ARK2C, ARNT2, ARPIN, ARRDC3, AS3MT, ASPNAT, ASXL1, ASXL3, ATP1A2, BAALC,
BAHCC1, BBS1, BCL2, BCORL1, BIN1, BMERB1, BMP7, BTG2, C21orf58, CACNA1G, CACNG7, CADM1, CAMK2N1, CCDC160, CD82, CDC42EP4, CDH11, CDH23, CDH24, CDH4, CDH6, CDK5RAP3, CELSR1, CELSR2, CLIP2,
CNTFR, CNTN2, CNTNAP3B, COL2A1, COL5A1, COL9A1, COLGALT2, CORO2B, CPAMD8, CPE, CPNE2, CPS1, CPT1C, CRB2, CRTC1, CUEDC1, CXXC4, DBX2, DISP3, DLL1, DMD, DMPK, DMWD, DPYSL5, DTX4,
DYNLL2, EFHC1, EFNA5, EFNB2, EFNB3, EFR3B, ELFN1, ENC1, EPHA4, EPHB2, FAM171A2, FGFR3, FHOD3, FREM1, FRZB, FUT8, FXYD6, FYN, GALNT16, GLI3, GLUL, GNG11, GNG2, GPR153, GPR161,
GPSM1, GREB1, GREB1L, HES3, HES5, HOMER3, HOMEZ, HOXA2, HP1BP3, HS3ST3B1, ID4, IDH2, IER5L, IFT81, IGDCC3, IGFBP5, IKZF2, ILDR2, ISYNA1, ITPRID2, JAG1, JAM2, KAT6A, KCNN3, KLHL13,
LAMP5, LDLRAD3, LGALS3BP, LGI1, LIPG, LIX1, LRRC4, LRRC55, MAPK10, MDK, MEIS2, MGAT3, MMRN1, MN1, MTCL2, MTSS1, MTTP, MXD4, MYLK, NBPF15, NBPF9, NCAM1, NCAN, NCKAP5, NCOA6,
NECAB2, NELL2, NLGN3, NOVA2, NRCAM, NRIP1, NRXN2, NTRK2, NUAK2, ODF2, PAMR1, PAPLN, PCBP4, PCDH19, PCDH8, PCDHGB6, PCDHGC3, PCDHGC4, PHC2, PIK3C2B, PIK3R3, PLAGL1, PMEL, POU3F2, PPP1R1A,
PREX1, PRR36, PRSS23, PRTG, PSD, PSD3, PTCH1, PTMS, PTN, PTPRN2, RABGAP1, RADX, RAI1, RFX4, RGMA, RGS12, RHOU, RNF157, ROR2, RP11-673C5.1, SCUBE1, SCUBE3, SDC2, SDC3, SDK2,
SELENOP, SEMA5B, SESN3, SETBP1, SFI1, SGSM2, SKIDA1, SMAD3, SMOC1, SOX1, SOX11, SOX21, SOX9, SP8, SPOCK1, SULF1, SUN2, TAGLN3, TANC2, TCAF1, TCF12, TCTN1, TFDP2, THBS3, TIAM1,
TIMP3, TLE4, TMEM106C, TMEM169, TMSB15A, TRIM45, TSPAN11, TSPAN3, TTC28, TTC3, TTYH1, TTYH2, TUBA1A, UBE2L6, VASH1, VGLL3, WLS, XKR5, ZBTB12, ZBTB16, ZEB2, ZFP36L1, ZNF521, ZNF862, ZSCAN18

Down-regulated or lower (250):
AADACL3, ABHD12B, AC018738.2, ACTA1, ACTC1, ADAMTS1, ADGRG5, AFG3L2, AGO1, AK4, AKIRIN1, ANKRD18CP, ANOS1, ANXA11, ANXA2, ANXA3, AP1M2, AP1S2, APELA, ARFGEF1, ARHGAP8, ARHGEF16, ARHGEF5, ATP6V1C1, ATXN3,
AZIN1, BAG2, BAMBI, BMPR1A, BNC2, BRINP1, BSCL2, C13orf42, C1GALT1, C6orf132, CACNA2D1, CALB1, CALD1, CAV1, CAV2, CAVIN3, CCDC169, CCDC172, CCNC, CD109, CD320, CD44, CDH1, CEBPZ, CFAP95,
CGNL1, CLN8, CNN2P4, COBL, COL18A1, COL6A2, COL7A1, COL9A3, COMMD1, CORO2A, CTB-147C22.3, CTD-2311M21.2, CTD-2545G14.7, CYCS, DBNDD1, DCLK1, DCUN1D5, DDAH1, DDT, DIAPH2, DIPK2A, DMXL1, DSG2, EDIL3, EEF1GP1,
EIF2S2P4, ENPP1, ENTREP1, EPCAM, ESRP2, ETS2, EZR, F11R, FABP5, FABP5P7, FAM169A, FAM20C, FGF16, FGF2, FOXN3, FOXO1, FRAS1, FZD5, GABRP, GALNT3, GALNT7, GARS1, GCLC, GCLM, GLS,
GPC4, GPR176, GRID2, GRPR, HHLA1, HK1, HMGB1P5, HSP90AB2P, HSPA8P1, HTATIP2, IER3, IFITM1, IFITM2, ITGB5, ITPR2, ITPR3, KDR, KRTCAP3, LDLRAD4, LEFTY2, LEMD3, LRRFIP1, LRRK1, MAGEB17, MAP7,
MDN1, MET, METTL8, MINDY2, MRPS34, MRS2, MTND4P12, MTRNR2L4, MYORG, NACA3P, NANOG, NECAB1, NIBAN1, NLN, NLRP12, NME1-NME2, NME3, NPM3, NTS, OCIAD2, OLFML3, OSBPL10, PACSIN3, PAK1, PALS2,
PAPSS2, PATJ, PCDH10, PDK1, PDLIM1, PFKP, PHACTR2, PHC1, PHC1P1, PHLDA1, PIM2, PLAAT3, PLS3, PLSCR1, PMAIP1, PMEPA1, PMM2, PPL, PPM1H, PPP1R14B, PPP1R3B, PRELID1P1, PRKCQ, PRSS8, PSMC1P1,
PTBP3, PXN, PYCR2, RABGAP1L, RAP1GAP2, RASGRF2, RBPMS2, RP11-159J3.1, RP11-240B13.2, RP11-371A22.1, RP11-665C16.9, RP4-765C7.2, RPL12P38, RPL22L1, RPL39L, RPL3P2, RPRM, RPSAP53, RRAS2, SACK1F, SALL3, SCGB3A2, SEPHS1, SERINC5, SERPINE2,
SHISA9, SKIL, SLC17A9, SLC1A1, SLC25A5P1, SLC3A2, SLC47A1, SLC7A5, SMAD7, SNRPFP1, SNRPN, SPINT1, SPINT2, SPTBN2, SYT2, TAGLN, TAGLN2, TARS1, TBC1D23, TBC1D8B, TBCA, TC2N, TDRP, TEAD4, TENT5B,
TERF1, TES, TEX15, TIMM13, TIMM50, TMEM132D, TMEM63A, TMEM64, TMTC3, TOMM7, TPD52, TPTEP1, TUBB2A, UGP2, UQCRFS1P1, USO1, USP53, VASH2, VSNL1, WDR44, ZFP36L2, ZFP42, ZNF322P1, ZNF398, ZNF770
